Organism: Homo sapiens
Source: Enrichr library L1000 Kinase and GPCR Perturbations
Set type: genes differentially expressed after knockdown, knockout, mutation or overexpression of the named gene
Resource: https://clue.io/

Up-regulated or higher (300):
ABCB4 ABCF2 ABHD11 ABO ACKR5 ACSS3 ADAMTS7 ADAT1 ADCY1 ADGRE1 ADGRE3 ADRA1D AFDN AKAP17A ANAPC2 APC APOF APOL6 ARHGEF15 ASCC2 ASMTL-AS1 ATG5 ATP11B ATP4B AVPR1A
BAIAP3 BICDL1 BIN3-IT1 BRDT BTRC C22orf46P C2CD3 C6orf15 CAPN9 CASP5 CCDC28A CCDC57 CCHCR1 CCT8 CD40 CDADC1 CDC34 CDHR2 CDHR5 CDK20 CDKL1 CELA3B CEP131 CEP15 CEP192
CEP83 CGGBP1 CMTR1 CNOT4 CNOT6 COX4I1 CPLX2 CRACDL CRYBA4 CSTF2T CXCR4 CYP2A7P1 DAXX DCAF8 DHX16 DUSP11 EEF1A1 EFCAB6 EFNA2 EFR3B EIF5A2 ELMO3 ENTREP2 EPB41L4A-DT ERN1
ETFDH ETV1 FAM224A FARP2 FEM1B FETUB FGF21 G6PC2 GABRB3 GARS1 GCK GEMIN7 GHSR GJB5 GLS2 GNL3L GPR173 GPR4 GTPBP1 H1-6 H2BC4 H3C1 HEXA-AS1 HK1 HROB
HSPA9 HSPBAP1 HYI ICE2 IFT81 IL7 INHBE INSL3 IRGC ITIH4 KANK3 KCMF1 KCNJ4 KDM4D KDM6A KIAA1661 KLF17P1 KLHL20 KLHL26 KLK1 KLK14 LAPTM4A LARP7 LAS1L LCOR
LIPA LLGL2 LOC100287483 LOC81691 LOC92249 MADCAM1 MAGEA6 MAP4K3 MAPK4 MBD4 MCL1 ME2 MFN1 MON1B MPL MRPL18 MRPL39 MRPS11 MRPS18C MRPS22 MRS2 MST1L MTF2 MTFR1 MTNR1A
MTOR MTX2 MYL10 NDOR1 NEU2 NEURL1 NFKBIB NKAIN1 NKX2-5 NME6 NNAT NOL12 NPEPL1 NR2C1 NR2C2 NTHL1 NUDT6 NUP42 OPRL1 OR2H1 OR2H2 OR7E19P OSBP PAF1 PAQR3
PAQR4 PCDHGA8 PDE6A PDGFB PDK2 PGAM1 PKP2 POFUT2 POPDC2 POT1 PPP1R10 PRAMEF10 PSMA6 PSMB7 PTGER2 PTK2B PTPN1 PTPN6 RAB40C RAD51C RAD52 RAI1 RCAN3 RFC4 RIBC2
RIMS2 RNF186 RNF32 RPL23A RPL30 RPL41 RPL7 RPL7A RPS10 RPS18 RPS19 RPS20 RPS23 RPS28 RPS29 RRN3P1 RSPH6A SDHAP1 SEPTIN4 SERPINB4 SETX SLC22A7 SLC34A1 SLC4A1AP SLC6A7
SMG8 SMNDC1 SNAPC4 SNRNP200 SNX1 SOCS1 SPATA31C2 SREK1IP1 ST7L ST8SIA3 STAT1 STEEP1 STMN3 SUMO3 SUV39H2 TAF7L TAFAZZIN TAP1 TARS2 TBCD TBX1 TEDC2 TFDP1 THRA THRB
TIAL1 TLR1 TMCO6 TMEM187 TMEM238L TOM1L1 TOP3B TOR1B TPT1 TRAP1 TRAPPC12 TRH TRMT13 TRMU TRPC3 TSBP1 TSKS TTC33 TUBGCP5 UBA5 UBC UNC5C UPB1 UTP6 VAV2
WNT16 XCR1 XPO4 YEATS4 YES1 YY2 ZC2HC1C ZFP37 ZMYM1 ZNF177 ZNF180 ZNF200 ZNF24 ZNF322P1 ZNF350 ZNF586 ZNF614 ZNF7 ZNF778 ZNF780B ZNF787 ZNF839 ZNF84 ZNRD2 ZXDB

Down-regulated or lower (300):
ACRV1 ADAM19 ADRB3 AGBL5 ALG8 ANK1 ANK2 APC2 APH1A ARAP1 ARHGAP10 ARL4D ARL6IP5 ARPC4 ASB1 ATG16L1 ATG7 ATP5MC2 ATP7B ATXN7L1 B4GALT2 BARX2 BAZ2A BCL3 BEAN1
BFSP2 BIRC5 BTBD2 BTF3 C1orf35 C6orf47 CABP5 CADM3 CAPZB CBX5 CCDC28B CCN6 CDC42EP4 CDK19 CHD4 CHPF2 CHRDL1 CHRNA6 CHRNB3 CHRNE CHST11 CIDEA CLASP1 CLCF1 COMMD4
COQ3 CORO1B CPN1 CRCP CSN1S1 CSPG4 CT62 CYB5R3 DEPDC5 DESI1 DHDDS DIO3 DISC1 DKFZP434A062 DNAJB12 DNAJC8 DOCK5 DRICH1 DUS2 EDN1 EHD2 EMC9 EPB41L2 EPHB2 EPHX3
EPYC ERBB3 ERG28 ESYT1 EXOSC7 EYA3 FAM110D FAM168A FAM186A FAM66D FANCC FAT1 FBXO11 FGF18 FKBP2 FLJ11710 FUS GADD45G GGA1 GLI1 GNAS GNAT3 GOLIM4 GORASP1 GP6
GPR39 GPR85 GRB10 HCFC1R1 HCRT HDLBP HIVEP3 HLA-DRB4 HNRNPA0 HOXB8 HOXD9 HS3ST2 HSPG2 HYMAI IDE IFNAR2 IL10 ILK INO80B INPPL1 IQSEC3 ITGB1BP1 JPH2 JPT2 KCNA2
KCNC1 KCNF1 KCTD9 KDM5B KIAA0513 KIR3DX1 KLF15 KLHL21 KLHL28 KPNA6 KRT19P2 KRT24 LAMTOR2 LARP1 LDB2 LEPROT LHX5 LIMK1 LIMS1 LINC00474 LOC100131532 LOC282997 LOXL2 LRRC75B LTB4R2
MAMLD1 MAP3K20 MARCHF6 MCM3AP-AS1 MITF MMP14 MMP19 MMP24 MMP27 MMS19 MNT MPP1 MPV17 MUC1 MYL7 N4BP2L1 NAGLU NCBP2 NCR1 NENF NGDN NKAPD1 NTM NUDCD3 OBSCN
OGG1 ORAI3 OSBPL10 PAK2 PAPPA2 PCBP3 PCNP PDLIM4 PDXK PEG10 PEX10 PFDN1 PHF20L1 PHF21A PHLDB1 PIGZ PIK3R5 PITPNC1 PLD2 PLEKHM2 PLPPR2 POGLUT2 PORCN PREX2 PRKCE
PRSS1 PSG7 PSMD9 PTH2R PTPN14 PTPRA PXDN PYCR1 RARB RASAL2 RASSF7 RASSF9 RCE1 RGS6 RHOQ RIN1 RNF2 RPL22 RPL3 RSU1 RTCB RTL8C RUFY3 S1PR4 SAA3P
SAP30L-AS1 SATB1 SCAP SCN11A SEC61A1 SEMA3F SET SETMAR SH3YL1 SHARPIN SIGLEC15 SIK2 SIN3B SIRT6 SLC11A2 SLC25A11 SLC2A4 SLC30A5 SLC39A4 SLC39A8 SLC4A2 SLC52A2 SLC5A2 SMARCC1 SMIM2
SMO SNTB2 SNX15 STUB1 SYT2 SZRD1 TADA3 TAPT1 TBC1D22A TCL6 TEAD3 TERF2IP TGFB1 TGFBI THBS4 THY1 TIMM8A TINF2 TLX3 TMEM51 TNFRSF10D TNFRSF12A TNR TPMT TRA2B
TRAPPC9 TRAV8-3 TRIM32 TSC22D2 TSPAN9 TULP4 TWF2 TXNRD1 TYW1 UBE2NL UBE4B VPS39 VWA7 WDTC1 WWP2 ZBTB14 ZBTB7A ZBTB7C ZNF135 ZNF16 ZNF185 ZNF384 ZNF385D ZNF835 ZSWIM1

Gene set: PLK4 knockdown 96h HA1E
